Gene list: LJP005 BT20 24H-ruxolitinib-10
Species: Homo sapiens
Database: Enrichr library LINCS L1000 Chem Pert
Set type: genes differentially expressed after treatment with a drug or compound
Resource: https://clue.io/

Up-regulated or higher (32):
- ANK3 (ankyrin 3)
- AREG (amphiregulin)
- ATP8B1 (ATPase phospholipid transporting 8B1)
- BEX1 (brain expressed X-linked 1)
- CA2 (carbonic anhydrase 2)
- CCL20 (C-C motif chemokine ligand 20)
- CHN1 (chimerin 1)
- CLDN10 (claudin 10)
- COX17 (cytochrome c oxidase copper chaperone COX17)
- CXCR4 (C-X-C motif chemokine receptor 4)
- DUSP4 (dual specificity phosphatase 4)
- IGFBP2 (insulin like growth factor binding protein 2)
- IL2RG (interleukin 2 receptor subunit gamma)
- IL6R (interleukin 6 receptor)
- IL7R (interleukin 7 receptor)
- JUN (Jun proto-oncogene, AP-1 transcription factor subunit)
- KLF9 (KLF transcription factor 9)
- LEF1 (lymphoid enhancer binding factor 1)
- LOC100170939
- LTF (lactotransferrin)
- LYZ (lysozyme)
- MUC5B (mucin 5B, oligomeric mucus/gel-forming)
- PIP (prolactin induced protein)
- PTPRC (protein tyrosine phosphatase receptor type C)
- RASGRP1 (RAS guanyl releasing protein 1)
- S100P (S100 calcium binding protein P)
- SERPINE2 (serpin family E member 2)
- SLC25A14 (solute carrier family 25 member 14)
- SLC2A10 (solute carrier family 2 member 10)
- SMA4
- SUV39H1 (SUV39H1 histone lysine methyltransferase)
- WNT5A (Wnt family member 5A)

Down-regulated or lower (61):
AHNAK2 ARG2 BGN BHLHE40 CAPN1 CAVIN1 CDH1 CDK19 CSRP2 CTSH CYP4B1 EPAS1 FABP4 FERMT2 FN1 G0S2 GNG11 HMGN3 IFI27 IGF1 IGKC KIF20A KLK11 KRT4 LGALS1
LGALS3 LTBP2 LXN MALL MT1M MYOF NBL1 NEFH NFIB OAT PCP4 PPL PROS1 PTN SCNN1A SERPINA1 SERPINB4 SPOCK1 SQLE STAT1 TAX1BP3 TFPI TGM2 TM4SF1 TMT1A
TNS1 TP53I3 TRIM22 TUBA1A TUBB6 UCHL1 VAMP8 VCL VWF WIF1 WWTR1
